Organism: Rattus norvegicus (genes given as human orthologs)
Source: Harmonizome dataset GEO Signatures of Differentially Expressed Genes for Small Molecules
Set type: small molecule perturbation
Association: gene-small molecule associations by differential expression of gene following small molecule perturbation
Measurement: gene expression by microarray

Increased expression (102):
PABPC1, SERPINH1, OXTR, PI16, APP, RPS8, EEF1G, EMP3, CFL1, BTG1, PEA15, CTSA, PMP22, NDRG1, PNP, TNXB, ANXA4, HNRNPK, CLU, CXCL12, IGFBP5, LGALS3, CYP1B1, TPM4, CRYAB,
PTMA, RPS3, S100A10, AXL, LCP1, ARF1, TUBA1B, NDFIP1, SPARC, GPX1, TAGLN2, ARPC4, CRIP2, RPS27A, COTL1, ATP1B3, CD68, FHL1, LEP, RPL27A, GPNMB, ZFP36L1, G0S2, PRNP, FN1,
LAPTM5, FBN1, LYZ, RPLP0, IFITM1, GDA, ENPP2, PMEPA1, ATP6V0C, ATP1B1, CD63, MMP14, H3-3B, SERPINA3, PLIN2, EEF1B2, MXRA8, CD74, TF, CALM2, RPL6, PDIA3, RPL3, GPX3, MYH9,
RAMP1, ID3, MARCKS, RPL22, TMEM176A, CCDC80, RPL34, CAV1, IGFBP4, SPARCL1, TMEM176B, TUBB4B, SPP1, GATM, SLC48A1, DCN, S100A4, MSN, FCER1G, MYLK, MMP2, TGM2, GRIFIN, LUM, RPL15,
SNCG, COL14A1

Gene list: troglitazone_rattus norvegicus_gpl341_adipose tissue_gds3850
Study: GDS3850
Link: http://www.ncbi.nlm.nih.gov/geo/query/acc.cgi?acc=GDS3850
